Organism: Homo sapiens
Source: Enrichr library LINCS L1000 Chem Pert
Set type: genes differentially expressed after treatment with a drug or compound
Resource: https://clue.io/

Up-regulated or higher (15):
KIF18B, ZNF329, CHAC1, ALPK1, PPP2R5B, BHLHE40, HLA-DRA, PTN, MYCBP2, FOXC2, ANK2, PCLAF, APOE, PIGF, BMP2

Down-regulated or lower (23):
ISL1, RPN1, PPID, PKLR, GHITM, RGS5, ZNHIT6, IQCH, MBOAT7, CDK5R1, WDR26, PPIB, CMC2, PPIC, DCUN1D4, ZNF79, HOMER2, ZDHHC11, ABHD2, ZNHIT2, B3GALT1, CUL9, BAG4

Gene list: CPC006 A375 6H-BRD-K71726959-122.55
